Set: B4GALT1
Species: Homo sapiens
Database: Harmonizome dataset LINCS L1000 CMAP CRISPR Knockout Consensus Signatures
Description: UDP-Gal:betaGlcNAc beta 1,4- galactosyltransferase, polypeptide 1. This gene is one of seven beta-1,4-galactosyltransferase (beta4GalT) genes. They encode type II membrane-bound glycoproteins that appear to have exclusive specificity for the donor substrate UDP-galactose; all transfer galactose in a beta1,4 linkage to similar acceptor sugars: GlcNAc, Glc, and Xyl. Each beta4GalT has a distinct function in the biosynthesis of different glycoconjugates and saccharide structures. As type II membrane proteins, they have an N-terminal hydrophobic signal sequence that directs the protein to the Golgi apparatus and which then remains uncleaved to function as a transmembrane anchor. By sequence similarity, the beta4GalTs form four groups: beta4GalT1 and beta4GalT2, beta4GalT3 and beta4GalT4, beta4GalT5 and beta4GalT6, and beta4GalT7. This gene is unique among the beta4GalT genes because it encodes an enzyme that participates both in glycoconjugate and lactose biosynthesis. For the first activity, the enzyme adds galactose to N-acetylglucosamine residues that are either monosaccharides or the nonreducing ends of glycoprotein carbohydrate chains. The second activity is restricted to lactating mammary tissues where the enzyme forms a heterodimer with alpha-lactalbumin to catalyze UDP-galactose + D-glucose <=> UDP + lactose. The two enzymatic forms result from alternate transcription initiation sites and post-translational processing. Two transcripts, which differ only at the 5' end, with approximate lengths of 4.1 kb and 3.9 kb encode the same protein. The longer transcript encodes the type II membrane-bound, trans-Golgi resident protein involved in glycoconjugate biosynthesis. The shorter transcript encodes a protein which is cleaved to form the soluble lactose synthase. [provided by RefSeq, Jul 2008] (NCBI Entrez Gene Database, 2683)
Link: https://ncbi.nlm.nih.gov/gene/2683
Set type: gene perturbation
Association: gene-gene associations by differential expression of gene A following perturbation of gene B
Measurement: gene expression by L1000 assay

Increased expression (249):
SEMA3C, SLC75A1, TSPAN4, NUPR1, NVL, PEG10, ENPP1, AMIGO2, EPHX1, KRT81, DEGS1, KRT7, GREM1, TRIB2, XIC, LAMP5, SH3BGRL, STUB1, CDC42EP3, CIAO3, PLXNA1, GPNMB, AKR7A2, UBE2J1, ID1,
PLS3, PFN2, PPIB, KCNN2, FST, TIMM22, PAPSS2, PDGFD, SPRED2, CXCL9, ALCAM, COL11A1, TPSAB1, CCNB1, MAP7, SERPINE2, PLAT, MATN2, TM7SF2, TSPYL5, HOXC10, MBL2, CXCL14, PTDSS1, GAS1,
IDO1, ASPN, PEG3, DPYSL3, NUSAP1, PRELP, OXA1L, TUBA1A, CCNA2, ATP6V1D, APOC2, ID3, PDCD4, CBS, SLC46A3, MARCKSL1, IRAG2, PDLIM4, MXRA8, CYP4B1, AXL, COL10A1, G6PD, NME3, RPL10,
PDGFRL, NR2F1, EIF3G, CSRP1, WFS1, CRELD2, P4HA1, RFC2, KIAA0930, SRPRA, BEX3, SEMA4C, FABP1, FBXO28, CKAP4, DENND2B, TSLIG3A, PLN, HPGD, RAPSN, SLC47A1, TEX261, VCAM1, LMOD1, TSEN2,
PLEKHM1, UBE2G2, UBR7, LAPTM4B, ENO2, IL13RA2, REEP5, SLC25A1, BIRC2, CALML5, CCL21, PGAM1, PDPK1, EPB41L4B, CLGN, CERK, PDE8B, GNAS, NPY, TMEM158, KCTD5, SLCO1B3, PLXNB2, DNASE1L3, ADSL,
PDLIM7, DAP, TNS3, NEBL, ADGRG6, IGFBP1, COLEC11, SLC7A5, SFRP1, SLC25A14, LTBP4, ERBB2, IFT27, TOX3, CCL19, IGFBP5, SELENBP1, LRRC15, VIM, TBX3, MAP3K5, SORBS2, RGS13, EFHD1, RFTN1,
MAN1C1, IRS1, CNN1, RAP2C, NUDT1, TXNDC9, PCYOX1L, ATP6V0E2, CD44, MPRIP, PMEPA1, TMX4, SIK1, ZNF580, RCAN1, DLK1, FCGBP, TOR1AIP1, SPON2, OLFM4, TGFB1I1, PMEL, ARF3, HSD3B2, LDLRAD4,
DCT, LTBP1, TMSB15A, GGA1, RNASE1, SUPV3L1, VCL, PTTG1, AEBP1, FLNA, COL9A3, BCOR, CLDN4, PARM1, RFNG, FYCO1, FHOD3, PCK1, PGAP3, ARMCX6, WFDC1, QPCT, MTA1, MYH11, DIO1,
NT5E, CTPS1, PLXNC1, HEY1, MMP13, SSR2, REG1B, PPP1R14B, SLC27A2, OBSL1, CHKB, PDGFRA, CEP15, MTMR1, PITPNC1, HTRA1, RIPK4, NR4A1, ATP11B, IGFBP4, SPIB, CLDN3, GLB1L2, CRIP1, NHS,
TOR1A, IMPDH2, PIPOX, CROT, DVL3, HOPX, DIRAS3, PTK7, TPCN1, UBL3, PON3, MICAL1, TXLNA, COMT, KYNU, TRPM4, EOLA1, SLC25A15, EOLA2, BAMBI, ZDHHC4, PROM1, ADH6, IDS

Decreased expression (250):
CA2, LTF, ANXA3, S100P, F13A1, VCAN, CFD, CFB, MNDA, GAB2, MGLL, RTN2, EGFL6, ATP1A2, FABP5, CHST2, MME, S100A12, TEX10, VWF, PLBD1, PLIN2, AKAP12, OLR1, TFF1,
H2AC6, DMTF1, RPS4Y1, FABP4, QKI, TBC1D31, TNFSF10, SCD5, ADIPOQ, PLCB1, DAPK1, KDM5D, ITGA6, AZGP1, FAR2, ALOX5, CRYAB, POSTN, ADM, SERPINB2, CCP110, CLDND1, SERPINA1, AK4, FRS2,
ELANE, LPAR6, STC2, IFITM1, SLC16A1, TMEM100, CEACAM5, TYMS, SIRT3, RASGRP1, IL32, TNNT1, C5AR1, NRCAM, SOX17, TMEM176B, GLUL, CD36, DERA, NMD3, CCNG2, SNX10, CLDN10, NHERF1, GLRX,
CRK, TLR4, TCN1, HK2, OPHN1, TRIB3, NAMPT, CANX, AGTPBP1, CHD7, MECOM, EHHADH, RGCC, AK5, GNAQ, MYRF, ENPEP, EIF1AY, STK32B, TARP, NUDT9, PTBP3, CTNNA1, HSPA1A, RESF1,
SERPINB8, LCP1, MAP3K7CL, ZBTB18, YWHAH, AGT, PTPRN2, TXN, GRIA2, WSB1, KLK6, AUH, SEMA4D, TLE4, HOXB2, PDZK1, RPS6KA5, MPO, ASRGL1, RETREG1, PAK1, MYOF, PELI1, SYBU, H2BC12,
PNN, SRPK2, G0S2, CA12, MXD1, TTN, SLC7A7, THAP9-AS1, FNBP1L, PLXDC1, HDGFL3, PUF60, ITPRID2, SNRK, CCL4, ERBB4, EXOC5, OSBPL11, NREP, ATAD2, NTAQ1, CD55, ATP5PD, TPD52, HSPA6,
SUB1, B4GALT6, PTHLH, PGGHG, LYZ, HIGD1A, TIMP4, H2BC9, SLN, CACNA1A, SLC1A3, SERPINB1, TDRD7, PCDH17, RTN1, CHRDL1, MARCHF7, HACD3, MATR3, PDE4B, BAG3, ASCL1, MDFIC, MYBPC1, ARRB2,
CFI, HILPDA, ACKR1, MMD, SCP2, SLC2A5, PLIN1, CASP10, ADA, SELL, EFNA1, PPBP, TFPI, PSTPIP2, DLD, FHIT, EEF1A2, PTPRD, FBLN2, CDH5, DNTT, CIDEC, ELL2, PCSK5, DEFA4,
AKR1C3, PCNA, ZNF711, ST18, NIPBL, PMAIP1, DMXL2, ISG20, SPARCL1, NDUFA8, STK38L, PPP1R17, MTCL1, HCP5, APOBEC3A, NRIP3, MTF2, MCM2, TMEM35A, NCOA1, CD93, TNFRSF1B, TMEFF1, SMAD4, IFI44,
ENPP4, HBP1, LYPD1, ARAP2, MRPS30, ACTC1, ADAM12, RAB8B, CA3, TADA2A, FBXL5, TYMP, MGST3, CALB1, SLC2A3, MUC5AC, ITIH5, CRCT1, SNAP25, FYN, SELENOP, TIPARP, CLIC5, RAB5IF, GNA13
